Gene list: MSTO1
Species: Homo sapiens
Database: Harmonizome dataset LINCS L1000 CMAP CRISPR Knockout Consensus Signatures
Description: misato 1, mitochondrial distribution and morphology regulator.  (NCBI Entrez Gene Database, 55154)
Link: https://ncbi.nlm.nih.gov/gene/55154
Set type: gene perturbation
Association: gene-gene associations by differential expression of gene A following perturbation of gene B
Measurement: gene expression by L1000 assay

Increased expression (249):
IFI27, F2RL1, CHIC2, SNAI2, CXCL13, THBS1, CXCL10, TGFB3, MAP7, IFIT1, SLC20A1, IFI6, COMP, CKS2, SNRPG, IFI44L, TXNDC9, ADIRF, PDGFC, WASHC4, PTK2B, CEL, SLC30A1, AKR1C3, CDC42EP3,
EVI2A, CXCL11, VCAM1, GALNT1, IFI44, PCNA, TRIB2, PFDN4, NOTCH2NLA, IGF1, PTPRD, AKR1C2, GALNT3, AKR1C1, PHACTR2, TYMS, CTSK, TIGAR, CPA3, RAMP1, WT1, SCRG1, SERPINF1, CRISPLD2, THAP12,
KLF10, LXN, COX7B, NNMT, JAG1, AHR, COX7A2, LSM5, PAK1, SERINC5, COXFA4, SMPDL3A, CTBS, ANXA4, RPS27L, RTP4, HTRA1, RSAD2, SERPINA1, GPX2, TAP1, PLAAT4, PSMA6, TMEM126B, COPS7A,
SLC19A2, MRPS30, GATA6, IFIT5, C1D, FEZ2, OAS1, MED21, TRIM22, H2BC12, PLK2, SH3BP4, ISG15, H2BC5, RIN2, MGAT2, MYCBP, ALOX5, INHBA, BMI1, BAG2, CCND2, SLC27A2, SPINK1, MIR22HG,
CD9, IRF9, SKAP2, GOLT1B, FASTKD3, C1QB, COMMD8, SLC14A1, THBS2, MS4A6A, COL14A1, METTL5, SAR1B, STAT1, PAGE4, ETNK1, ACOT9, TIMP3, RPA3, LAMC2, SFRP4, LIPT1, AREG, TPRKB, PLXNC1,
ARG1, NAT1, PTER, DNAJB9, MS4A4A, TMEM185B, TPSAB1, HSD17B2, CNIH1, CLGN, CFB, S100A4, TDO2, HMGB3, RBM7, IL6R, LRRC15, SKP2, JMJD1C, GTF2B, AP3S1, PERP, PTP4A1, GZMA, EPCAM,
WASHC3, SGPP1, MED13L, TMEM50B, UFM1, TGFBI, IRF7, GSTO1, TACSTD2, TBC1D12, UGCG, PPP2R3C, CENPU, CSGALNACT2, FAR2, STK26, ITPRID2, APOLD1, GTF2H2B, SEC24A, OAS2, NAV3, TEX30, GGH, RIDA,
IFIT2, GNG10, GEM, CRYZ, CEACAM6, NPC2, TASP1, NOTCH1, TIMM8B, RAB32, DKFZP586I1420, YAP1, CAPZA2, HSPA6, PHYH, RCHY1, LEPROTL1, ASPN, CDH11, OSBPL8, RSF1, BAZ2B, NDUFB1, TMEM158, KCNE4,
MNAT1, OAS3, S100P, IFIT3, UVRAG, PARP12, EPS8, NUSAP1, NRBF2, SLC38A4, LAMTOR3, C21orf91, GLIPR1, SOX4, SELENOP, HPRT1, ADO, CHN2, PBLD, IL13RA2, KRT23, GZMK, GTF2H5, TNFRSF10B, CD69,
GET1, ZCCHC10, PEX3, ALDH8A1, GLRX2, RGS1, MRPL13, VEZF1, H2AC8, DAAM1, SUGCT, LPAR1, CDK17, LPAR6, HIGD1A, ASXL2, CCL20, RBM15, TOX3, CNIH4, PRDX4, MICAL2, IMPA1, TAX1BP3

Decreased expression (250):
EEF1A2, SSBP2, MYBL2, STXBP2, CD40, SFRP1, IGFBP2, LCP1, CRABP2, SPINK5, MAL, CALR, WNT5A, STMN2, DDR2, COLEC12, ADM, DUOX2, GPC3, DHRS3, RHCG, TNNC1, SLC4A4, PRMT1, PPL,
S100A7, TMED9, AURKB, PDE8B, PDZK1IP1, SERPINB4, POLD1, TRIP10, TFF1, IGSF3, TWF2, ATP1A1, GABRP, ETFB, CLTB, CXCL5, NT5DC2, P3H2, MT1G, PCSK1N, NCAM1, KRT13, TPM2, SERPINB3, ADGRE5,
CRABP1, NDRG1, SNAP25, MT1X, PTGS2, TMED3, P4HB, ASF1B, NKX2-1, ACP2, MT1H, FPGS, FLNA, GAL, PRKCD, DMD, CCKBR, ERBB4, RFC2, NIBAN1, LONP1, CA12, GYPC, MYOC, PPP1R1A,
FCGBP, MT1HL1, KRT15, PITX1, TGFB1, NFATC3, TSPYL5, IKBKE, ORC1, PBX3, FBL, MGLL, COL1A2, FHL1, BMP4, PAM, MYBPC1, CLIC3, LY6D, CRYM, H1-10, L1CAM, SERPINB9, BMP2, NES,
FMO2, CXCL6, ACTG2, MEN1, BCKDK, SPRR3, PSAT1, LRRN3, IFRD2, PACSIN3, ADGRL2, EFNA5, PFKFB3, OPHN1, LIG1, RUVBL1, KLK13, HYOU1, WDR7, PRPF4, PSMC3, RPS6KA1, BEX3, GPD1L, PAK4,
SNRPA, BIRC5, GNAI2, SAE1, TUFM, DLK1, CDH3, SND1, FGF2, BCKDHA, SV2A, NDRG4, PTCH1, MYH7B, SF3B3, ACOX2, FABP6, CXCL12, CA11, SALL2, DEFB4A, PRKACA, MEOX2, CBS, ACADVL,
TMPRSS11E, ANP32A, SLC6A8, PDAP1, ZNF185, PGD, PER1, HMGA1, JADE1, NUCB1, ELANE, CHAC1, TMPRSS11D, EIF4H, MT2A, DBN1, FUS, PUF60, GRAMD1B, BEX1, SCARB1, SLC7A5, FSD1, CRNN, CYP26A1,
CIAO3, SMARCA1, BSPRY, ESPL1, EIF5A, MYL2, PLEKHJ1, PAFAH1B3, TTN, HSPB1, IMPDH2, DENND2B, DDX41, H1-0, TUBB2B, RAB11FIP1, TECR, TCEAL9, BSG, ABLIM1, GPC1, CHRNA3, HILPDA, EPHX1, SSBP3,
COG4, LRIG1, KDELR1, RBM38, POLR2E, NBEAL2, STC1, ENO2, HIGD2A, MAPKAPK2, CAPNS1, SARS1, ARMCX2, PIH1D1, SYNM, SLN, GNB2, MKNK2, PNMA2, TNIP1, AQP3, CNOT3, AZU1, OLFM1, ADISSP,
ZNF395, NTRK2, PNPLA2, MXD3, SMARCD2, MPPED2, ATRX, POLDIP2, PRUNE2, BCL11A, ZNF580, EIF4B, ADA, CES1, C14orf132, SMCO4, PRPF31, CNN2, PBX1, PSAP, KIFC1, G6PD, PRKCSH, PLIN3, GATD3
